BD-45-EU45_0.1uM
Homo sapiens, Harmonizome dataset NIBR DRUG-seq U2OS MoA Box Gene Expression Profiles

Dose=0.1uM, 3-fluoro-4-[(5S)-7-[(4-fluorophenyl)methyl]-6-oxo-5-propyl-8H-imidazo[1,5-a]pyrazin-5-yl]benzonitrile (Novartis, 68652881)

Link: https://pubchem.ncbi.nlm.nih.gov/compound/68652881
Set type: drug perturbation
Association: gene-drug perturbation associations by differential expression of gene following drug perturbation
Measurement: gene expression by RNA-seq

Increased expression (22):
LGALS1 ELOB TIMP1 FAM50A COX8A UBB RPS14 RPL18 S100A9 ECI1 PSMB6 S100A6 NDUFB7 RPS3 KRT17 RPS11 MRPL14 NDUFA11 AURKAIP1 HSPB1 MYL6 RPS5

Decreased expression (6):
- FKBP1A (FKBP prolyl isomerase 1A)
- ABCC4 (ATP binding cassette subfamily C member 4 (PEL blood group))
- TIFA (TRAF interacting protein with forkhead associated domain)
- PIP4K2A (phosphatidylinositol-5-phosphate 4-kinase type 2 alpha)
- UBE2E2 (ubiquitin conjugating enzyme E2 E2)
- CMTM4 (CKLF like MARVEL transmembrane domain containing 4)
